# celecoxib DB00482 human GSE11237 sample 3296

Organism: Homo sapiens
Source: Enrichr library Drug Perturbations from GEO
Set type: genes differentially expressed after treatment with a drug or compound
Resource: http://www.ncbi.nlm.nih.gov/geo/

Up-regulated or higher (221):
ACP5, ADIPOQ, ADIRF, ADRM1, AGO2, ANKRD46, AQP1, AQP9, ARHGEF7, ARID3A, AZGP1, BCAT1, BCL2A1, BMP7, BNIP3, BOP1, BRD4, CADPS, CCL20, CCL25, CCL3, CCL4, CDH5, CDK16, CDX2,
CEMIP, CHI3L1, CHI3L2, CHST15, CKB, CKMT2, CLCN3, CLNS1A, COL17A1, COL6A2, COL7A1, COL9A3, CSF2, CSF3, CST7, CSTA, CTCF, CTSE, CXCL5, CXCL6, CXCL8, CYP1B1, CYP2A13, CYP2B6, CYP4F2,
DDX27, DDX3Y, DMBT1, DOCK9, DSTYK, E2F5, ELOC, EPHA1, EPHB4, ETV4, F8A1, FABP4, FCGR2C, FCN1, FGA, FGB, FOXC1, FZD7, G0S2, GABBR1, GABRE, GAL, GAS1, GINS1, GK2,
GMPS, GNA15, GYPA, H2AC8, HCAR3, HCK, HHLA1, HMGA1, HMOX1, HOXA5, ICAM1, ID1, IGFBP2, IHH, IL11, IL1B, IL24, IL6, ING1, IRAK1, ITGA5, ITGAX, KDM5D, KHDRBS3, KLHDC3,
KLK10, KRT16, KRT6A, KRT7, LGALS7B, LHX2, LILRA4, LILRB3, LOC100510361, LOXL2, LPAR1, LPL, LZTS3, MAB21L1, MAGEA1, MAGEA12, MAGEA2B, MAGEA3, MAGEA5P, MARCO, MASP1, MBOAT2, MDC1, MLLT11, MMP1,
MMP13, MMP3, MMP9, MNDA, MPP1, MRE11, MSC, MT1X, MTFR1, MYBL2, NEU1, NINL, NLGN4Y, NOP2, NPTX2, OLFML2B, ORC2, OSM, PARVB, PCDHA3, PCDHB17P, PCMTD2, PCOLCE, PDPN, PHLDA1,
PIM1, PLAGL2, PLAU, PLEC, PLEK, PLPBP, PLTP, POLB, PPBP, PPIF, PRB4, PRPF6, PRRX1, PRSS23, PTGS2, PTK6, PTK7, RAB11B, RASAL2, RBM42, RBP1, REG1B, RFXANK, RGL2, RIPK2,
RPRD2, RPS4Y1, RRM2, S100A8, S100A9, SELE, SERPINB2, SERPINE1, SFTPC, SIGMAR1, SLC29A1, SLC7A1, SLCO1A2, SLPI, SMG7, SPAG1, SQLE, STAG2, TAC1, TACSTD2, TBXAS1, TCFL5, TCP10L3, TDO2, TEAD4,
TFAP2C, TMEM158, TNFAIP6, TNNC2, TPTEP1, TPX2, TRIM29, TRIP6, TSPAN6, TSR1, TWIST1, UBAP2L, UBE2C, UTY, VWF, WIF1, WNT5A, YWHAE, ZNF274, ZP3, ZYX

Down-regulated or lower (379):
ABCD3, ACAA2, ACADM, ACADS, ACTG2, ADAM28, ADAM8, ADAMDEC1, ADCY6, ADGRG6, ADH1A, ADH1C, ADH5, AGPAT2, AGPS, AGR2, AHCYL2, AKAP9, AKR1B10, AKR7A2, ALDOB, ANG, ANPEP, ANXA2, APOC1,
APOD, AQP3, AQP8, ARIH2, ARL1, ATF3, ATP1B1, ATP2B1, ATP5F1A, ATP5MG, ATP6V0E2, ATP8B1, AUH, BAG1, BCAS1, BCAT2, BCL10, BIK, BLNK, BLTP1, BST2, BTBD3, BTN3A3, BTNL3, C1QTNF3,
C2orf72, CA12, CA2, CA4, CA9, CAMTA2, CASP7, CCDC6, CCL15, CCL18, CCL19, CCL21, CCN6, CD200, CD247, CD3D, CDC50B, CDS1, CEACAM7, CFD, CHP2, CHRNA7, CLCA1, CLDN8, CLSTN1,
CLU, CMAHP, CNN1, COMMD4, COQ2, CPA3, CRYAB, CRYZ, CSRP1, CTSD, CTSZ, CXCL11, CXCL9, CYBB, DAAM1, DAG1, DCAF11, DDX17, DEFA5, DEFA6, DES, DKFZP564C152, DNAJB1, DPT, DSC2,
DSG2, DUSP1, DUSP4, DYRK2, EFCAB14, EIF2A, EIF2S3, ELF3, ENPP1, ETHE1, EXPH5, F2RL1, F3, FABP2, FCGBP, FGFBP1, FGFR3, FGL2, FHL1, FLRT2, FMO5, FOS, FOSB, FOXA1, FPGT,
FRYL, FUCA1, G3BP2, GALE, GALK2, GALNT1, GCG, GEM, GFPT1, GJB5, GMDS, GNE, GPA33, GPNMB, GSR, GSTM1, GSTZ1, GUCA2A, GUSBP3, GZMA, HADH, HBA1, HBB, HBEGF, HLA-DMA,
HLA-DMB, HLA-DPB1, HLA-DQB1, HLA-DRB4, HMGCS1, HMGCS2, HOPX, HPGD, HPN, HSD17B2, HSPA1A, HSPA1B, HSPA2, HYAL1, ICAM3, IDH3A, IFI27, IFI44, IFI6, IFIT1, IFIT3, IGF2BP3, IL1R2, INPP1, IRF6,
IRS1, ISG15, ISG20, ITGA1, ITM2A, JOSD1, KCNS3, KCTD12, KDELR3, KIAA0232, KIAA0894, KIF13B, KLF4, KLK1, KLK11, KLRC3, KRT20, LAMA3, LGALS2, LIPA, LMO4, LOC100133583, LPCAT4, LPIN1, LRBA,
LRPAP1, MACIR, MAEA, MALL, MAN2A1, MAOA, ME2, MEP1A, MEP1B, MFAP1, MICB, MID1, MPI, MST1L, MT1B, MT1E, MT1F, MT1G, MT1H, MT1M, MUC2, MYH11, MYL9, MYLK, NAAA,
NAT1, NCK1, NEAT1, NECAP1, NEDD9, NMT2, NNAT, NPM3, NQO1, NR1H4, NR3C2, NR4A2, NTS, NUP188, NUPR1, OAS1, OAS2, OASL, OXCT1, P2RX4, P2RY14, PADI2, PANK3, PARM1, PCCB,
PCK1, PCSK1, PDE4D, PDZK1IP1, PER2, PF4, PGM1, PHLPP2, PIGR, PITPNB, PJA2, PLA2G10, PLA2G2A, PLAAT4, PLPP1, PPARG, PPP1R12B, PRKACB, PRODH, PSPH, PSPHP1, PTGER2, PTGER4, PTPRH, RAB9A,
RALGAPA1, RAP1GAP, REG3A, REV3L, RIT1, RNASE4, RNF103, RSAD2, RSBN1, SAA1, SCARB2, SCGB2A1, SCP2, SDHA, SDS, SELENBP1, SELENOP, SEMA5A, SEMA6A, SERPINA1, SERPINF1, SFRP1, SGK1, SH3GLB1, SHOC2,
SI, SIK1, SLC22A5, SLC25A46, SLC26A2, SLC26A3, SLC27A2, SLC31A1, SLC35A1, SLC35A3, SLC39A8, SLC4A4, SLC5A1, SLIT2, SMAD4, SMPDL3A, SNHG29, SOSTDC1, SPAG7, SPAG9, SPINK4, SPINK5, SPON1, SPP1, SRI,
SS18, STAT1, STBD1, STIL, STRA13, STX7, STXBP1, SUCLG2, SYNE2, SYNM, TAGLN, TAP2, TBC1D9, TCF21, TFF1, TFF2, THBS4, TIPRL, TMED7, TMEM106C, TMT1A, TNFSF9, TP53I3, TPD52, TRAC,
TRAPPC8, TRAT1, TRBC1, TRIM15, TSPAN1, TSPAN3, TSPAN7, TSPO, TSPOAP1, TST, TSTD2, TUBA1A, UBA7, UBD, UGDH, UGT1A10, UGT2B15, UGT2B17, UGT8, USP32P1, UTRN, VSNL1, VWA5A, WDR7, WFDC2,
WWTR1, ZEB1, ZG16, ZZEF1

Study: GSE11237
